AB-04-MQ83_1uM
Homo sapiens, Harmonizome dataset NIBR DRUG-seq U2OS MoA Box Gene Expression Profiles

Dose=1uM (Novartis)

Set type: drug perturbation
Association: gene-drug perturbation associations by differential expression of gene following drug perturbation
Measurement: gene expression by RNA-seq

Increased expression (9):
- APRT (adenine phosphoribosyltransferase)
- RPL12 (ribosomal protein L12)
- NBEAL1 (neurobeachin like 1)
- CSNK2B (casein kinase 2 beta)
- TIMM8B (translocase of inner mitochondrial membrane 8 homolog B)
- RPL37 (ribosomal protein L37)
- ROMO1 (reactive oxygen species modulator 1)
- RPL37A (ribosomal protein L37a)
- RPS29 (ribosomal protein S29)
